# calmidazolium-486

Organism: Homo sapiens
Source: Harmonizome dataset CMAP Signatures of Differentially Expressed Genes for Small Molecules
Set type: small molecule perturbation
Association: gene-small molecule associations by differential expression of gene following small molecule perturbation
Measurement: gene expression by microarray

Increased expression (98):
ACACA, ARHGEF28, ASNS, ATF3, BHLHE40, BMPR2, CACNA1I, CCN1, CEBPB, CEBPD, CEBPG, CFAP70, CHAC1, CLCF1, CYP1A1, CYP1B1, CYP26A1, DDIT3, DDIT4, DUSP1, DUSP22, EFNA1, EGR1, FOS, FOSL2,
GADD45A, GADD45B, GEM, GPR3, GRIK5, H1-3, H2AC13, H2AC8, H2BC12L, H2BC21, H2BC5, H2BC7, H2BC8, H2BC9, H3C10, H4C11, H4C8, HES1, HMOX1, HOXC6, ID1, ID3, IER3, IL6, INSIG1,
JUN, JUNB, KLF10, KLF2, KLF6, KLHL24, LDLR, LGALS8, LPIN1, MAFF, MAFG, MCL1, MT1E, MT1F, MT1G, MT1H, MT1HL1, MT1X, MT2A, MVK, MYC, NADK, NFKBIA, NR4A1, PADI1,
PMAIP1, PPP1R15A, PRB1, PWP2, RAPGEFL1, REL, RGS16, RING1, RUNX1, SCNN1A, SH3BP2, SLC30A1, SLC7A11, SLC9A5, SLCO4A1, SOCS2, SQSTM1, TIPARP, TNFAIP3, TNK2, TRIB1, VEGFA, ZFP36

Decreased expression (97):
ACOT9, ALKBH4, AMPH, B3GNT1, BCL9, BGLAP, BTBD2, C2CD5, CA2, CCDC51, CCL16, CD151, CDH3, CHRNB2, COPZ2, CPTP, CRTAC1, CTNNBIP1, CYP2B7P, DCLRE1A, DPEP1, DTL, DUSP9, DYRK3, DYSF,
EDA2R, EHD3, ELP3, EPHA4, EVPL, FAM86C1P, FANCF, FKBP10, FOXD1, GATB, GBA1LP, GEMIN6, GET1, GLMN, GMPPB, GNA14, GNAI2, GPR15, GUCA1B, HMGB3P1, ICAM3, IFITM3, IL15RA, JAM3, JOSD1,
KLF15, KLHL28, KLHL3, KREMEN2, KRT8P12, LAIR2, LMO3, MCHR1, MGST2, MGST3, MTERF4, MYL5, NCS1, NELFE, NFKBIL1, NUBP2, OPRPN, P2RY2, PARD6A, PES1, PIGZ, PKD2, PKD2L1, PLAC1, POLD4,
PRDM14, RLIG1, RNF141, RWDD2A, SEMA7A, SLC10A3, SPON2, SUSD4, TAF12, TAOK1, TARS2, TCTN1, TEDC2, TESK1, TGFBRAP1, TMEM51, TOE1, TSLIG2, UGGT2, VEGFB, ZFP30, ZNRF4
